Organism: Homo sapiens
Source: CM4AI KOLF21J CRISPRi Gene Perturbation Atlas, Harmonizome

Up-regulated genes (222):
TMPRSS3, SNRNP35, RBM38, C6orf118, VWA3A, IFITM5, EFCAB12, NXF2B, PCDHGA12, RPL17, CLDN9, PLVAP, GRIN1, FAM9C, TACSTD2, ARL1, NAV1, INTS7, STMN4, MMP13, ZMYND10, ATP6V0D2, RTP4, EMCN, SLC6A7,
GPR4, NPPC, TMEM86B, ITIH3, BSPH1, ATP5MC3, CLEC4D, IGF2, IRAG2, C2CD4B, LOC122526780, ZBTB24, DZIP1, RPL18A, PAX2, ST6GALNAC2, MDFIC2, GPR156, RSPH10B, PNMA8B, CYP2C19, MAB21L1, SPMIP1, CD2, SLC6A17,
ZNF681, ACOT8, SHKBP1, SEL1L2, PLPP4, EIF1, EEF1D, PDCD6, ADHFE1, IL12A, TF, FAM9B, LENG1, CD3G, CLPS, MYO9A, AQP7, EFCC1, ERVV-2, SREBF1, DRD5, SPEGNB, PRLHR, MAGEB2, SYCP3,
NPY2R, EMX2, CDK11B, LYG2, AMIGO1, SMIM5, MUC5B, LDLRAP1, FAM186A, BARX2, LPO, EBP, PPBP, PLCZ1, SRSF4, ERMN, TFAP2A, NRROS, LCT, UBE2J2, ISCA2, ST8SIA4, PCDHGA3, TPD52L2, TIGIT,
NXNL1, ISLR2, TRPC7, PJA2, SCGB1A1, TRIM41, NRSN1, PLA2G4D, NPIPA3, CABP4, PTGIR, TSSK4, PLPP3, COPZ2, HBM, GBP6, ARMH1, SGCG, ABRACL, SLC17A6, TBC1D7-LOC100130357, AQP2, IHO1, CYP7B1, PLAAT4,
THBD, POTEJ, ZNF700, DLX2, SELE, TUBB8, ARL13A, TTC16, ADAM20, SKOR1, LRRC55, PPP1R3A, MORC4, IZUMO4, MCTP2, IYD, DRC1, ITGB7, RPS4X, FCRL2, KCND3, PADI6, PSMC2, SIX6, SFRP2,
SLC6A13, ELN, CCNI2, LRRC61, PTPRH, CYP4F12, PCDHGA7, FAM185A, DNAJC22, ADRA1B, GOLGA8T, AVPR1A, ZNF541, APOC4, FBXO39, GMNC, PDE1B, ASB11, CD3E, CD160, EHF, CDH19, SMIM42, CSF2RB, GJB3,
ABCA6, TRIML2, PCDH8, METTL2A, PRODH2, SOX21, SIM1, LY6H, CIMAP1B, DRD4, P2RX6, CXorf58, FGL1, NTF3, TRPV6, PRR20G, GNL3, TAS1R1, RASSF2, ANTXRL, C1QTNF8, LYVE1, SLC36A2, SOX1, MS4A14,
ABCC12, AKR1B15, WNT7A, CRHBP, TFF2, BEST3, AMER2, RNF222, MAIP1, LY6G6C, CIART, RAB6C, SCRT1, ARG1, TARP, FCGR2A, DDX39A, TPBGL, KIAA1755, N4BP2L2, BANF2, NTRK1

Silenced gene: PLEKHH3
